Set: Cabozantinib (S-malate)_HEC-1-A
Species: Homo sapiens
Database: Harmonizome dataset Tahoe Therapeutics Tahoe 100M Perturbation Atlas
Description: Cabozantinib (S-malate) perturbation in HEC-1-A cell line (Tahoe Therapeutics)
Set type: drug perturbation
Association: gene-drug perturbation associations by differential expression of gene following drug perturbation
Measurement: gene expression by RNA-seq

Increased expression (100):
- SRRM2 (serine/arginine repetitive matrix 2)
- TBL1XR1 (TBL1X/Y related 1)
- APP (amyloid beta precursor protein)
- SMAD3 (SMAD family member 3)
- ZNF292 (zinc finger protein 292)
- RNF145 (ring finger protein 145)
- KMT2E (lysine methyltransferase 2E (inactive))
- RHEX (regulator of hemoglobinization and erythroid cell expansion)
- FHIP1A (FHF complex subunit HOOK interacting protein 1A)
- TRIM2 (tripartite motif containing 2)
- ZNF148 (zinc finger protein 148)
- MATR3 (matrin 3)
- HELZ (helicase with zinc finger)
- IGF2BP2 (insulin like growth factor 2 mRNA binding protein 2)
- UGCG (UDP-glucose ceramide glucosyltransferase)
- AFDN (afadin, adherens junction formation factor)
- TFG (trafficking from ER to golgi regulator)
- EEF1A1 (eukaryotic translation elongation factor 1 alpha 1)
- ITPR3 (inositol 1,4,5-trisphosphate receptor type 3)
- HNRNPA1 (heterogeneous nuclear ribonucleoprotein A1)
- PCBP2 (poly(rC) binding protein 2)
- SETD5 (SET domain containing 5)
- LUC7L3 (LUC7 like 3 pre-mRNA splicing factor)
- ERO1A (endoplasmic reticulum oxidoreductase 1 alpha)
- GOLGA4 (golgin A4)
- ELF3 (E74 like ETS transcription factor 3)
- FNBP1L (formin binding protein 1 like)
- HSPA8 (heat shock protein family A (Hsp70) member 8)
- DNM2 (dynamin 2)
- PTBP2 (polypyrimidine tract binding protein 2)
- ANKRD10 (ankyrin repeat domain 10)
- SLMAP (sarcolemma associated protein)
- PPP2R2A (protein phosphatase 2 regulatory subunit Balpha)
- ITGB8 (integrin subunit beta 8)
- CCNL1 (cyclin L1)
- APLP2 (amyloid beta precursor like protein 2)
- WAC (WW domain containing adaptor with coiled-coil)
- MPRIP (myosin phosphatase Rho interacting protein)
- RBM33 (RNA binding motif protein 33)
- USP9X (ubiquitin specific peptidase 9 X-linked)
- MSI2 (musashi RNA binding protein 2)
- CDC73 (cell division cycle 73)
- KMT2C (lysine methyltransferase 2C)
- CTBP2 (C-terminal binding protein 2)
- FTH1 (ferritin heavy chain 1)
- CDC42BPB (CDC42 binding protein kinase beta)
- IRS2 (insulin receptor substrate 2)
- OSBPL10 (oxysterol binding protein like 10)
- USP24 (ubiquitin specific peptidase 24)
- TRA2B (transformer 2 beta homolog)
- EPS8 (EGFR pathway substrate 8, signaling adaptor)
- FAM168A (family with sequence similarity 168 member A)
- ARHGAP26 (Rho GTPase activating protein 26)
- LRRFIP2 (LRR binding FLII interacting protein 2)
- FXR1 (FMR1 autosomal homolog 1)
- ORC4 (origin recognition complex subunit 4)
- DHX9 (DExH-box helicase 9)
- MIER1 (MIER1 transcriptional regulator)
- MIDEAS (mitotic deacetylase associated SANT domain protein)
- RAD23B (RAD23 nucleotide excision repair protein B)
- KDM6A (lysine demethylase 6A)
- NCKAP1 (NCK associated protein 1)
- PRRC2C (proline rich coiled-coil 2C)
- ANP32B (acidic nuclear phosphoprotein 32 family member B)
- AUH (AU RNA binding methylglutaconyl-CoA hydratase)
- DYRK1A (dual specificity tyrosine phosphorylation regulated kinase 1A)
- CCNT2 (cyclin T2)
- RPL13A (ribosomal protein L13a)
- SPOPL (speckle type BTB/POZ protein like)
- COPA (coat protein complex I subunit alpha)
- DIAPH1 (diaphanous related formin 1)
- WDR43 (WD repeat domain 43)
- FNDC3B (fibronectin type III domain containing 3B)
- SHB (SH2 domain containing adaptor protein B)
- USP3 (ubiquitin specific peptidase 3)
- P4HB (prolyl 4-hydroxylase subunit beta)
- VEGFA (vascular endothelial growth factor A)
- MICAL3 (microtubule associated monooxygenase, calponin and LIM domain containing 3)
- MYH9 (myosin heavy chain 9)
- SUPT5H (SPT5 homolog, DSIF elongation factor subunit)
- AKAP9 (A-kinase anchoring protein 9)
- RPL21 (ribosomal protein L21)
- FTO (FTO alpha-ketoglutarate dependent dioxygenase)
- MEF2A (myocyte enhancer factor 2A)
- EIF4H (eukaryotic translation initiation factor 4H)
- WDFY3 (WD repeat and FYVE domain containing 3)
- FIGN (fidgetin, microtubule severing factor)
- IGFBP3 (insulin like growth factor binding protein 3)
- FLNA (filamin A)
- ADAM9 (ADAM metallopeptidase domain 9)
- MED13L (mediator complex subunit 13L)
- ANKRD28 (ankyrin repeat domain 28)
- ANKRD33B (ankyrin repeat domain 33B)
- ECPAS (Ecm29 proteasome adaptor and scaffold)
- RNF213 (ring finger protein 213)
- TNFAIP2 (TNF alpha induced protein 2)
- DPP4 (dipeptidyl peptidase 4)
- PUM1 (pumilio RNA binding family member 1)
- KCTD3 (potassium channel tetramerization domain containing 3)
- MAL2 (mal, T cell differentiation protein 2)

Decreased expression (100):
- ASPH (aspartate beta-hydroxylase)
- MT2A (metallothionein 2A)
- GAPDH (glyceraldehyde-3-phosphate dehydrogenase)
- CCND1 (cyclin D1)
- LAMB3 (laminin subunit beta 3)
- HSP90AA1 (heat shock protein 90 alpha family class A member 1)
- TPM4 (tropomyosin 4)
- GBE1 (1,4-alpha-glucan branching enzyme 1)
- TPT1 (tumor protein, translationally-controlled 1)
- CD44 (CD44 molecule (IN blood group))
- SIPA1L3 (signal induced proliferation associated 1 like 3)
- TMSB10 (thymosin beta 10)
- ENO1 (enolase 1)
- LAMC2 (laminin subunit gamma 2)
- PATJ (PATJ crumbs cell polarity complex component)
- FTL (ferritin light chain)
- CDCP1 (CUB domain containing protein 1)
- HMGA2 (high mobility group AT-hook 2)
- S100A10 (S100 calcium binding protein A10)
- LDHA (lactate dehydrogenase A)
- TXNRD1 (thioredoxin reductase 1)
- CAPN2 (calpain 2)
- MYL12A (myosin light chain 12A)
- MKI67 (marker of proliferation Ki-67)
- RPL31 (ribosomal protein L31)
- RPL35A (ribosomal protein L35a)
- SH3KBP1 (SH3 domain containing kinase binding protein 1)
- VDAC1 (voltage dependent anion channel 1)
- PSD3 (pleckstrin and Sec7 domain containing 3)
- DLC1 (DLC1 Rho GTPase activating protein)
- ITGB1 (integrin subunit beta 1)
- ITGA6 (integrin subunit alpha 6)
- RPS24 (ribosomal protein S24)
- PTMA (prothymosin alpha)
- SMC4 (structural maintenance of chromosomes 4)
- DCBLD2 (discoidin, CUB and LCCL domain containing 2)
- RPLP1 (ribosomal protein lateral stalk subunit P1)
- HSPA5 (heat shock protein family A (Hsp70) member 5)
- TUBB4B (tubulin beta 4B class IVb)
- DIAPH3 (diaphanous related formin 3)
- LAMA4 (laminin subunit alpha 4)
- ALCAM (activated leukocyte cell adhesion molecule)
- ARL6IP1 (ARL6 interacting reticulophagy regulator 1)
- CALM1 (calmodulin 1)
- ZFP36L1 (ZFP36 like 1 zinc finger CCCH-type)
- S100A6 (S100 calcium binding protein A6)
- CREB5 (cAMP responsive element binding protein 5)
- RPLP0 (ribosomal protein lateral stalk subunit P0)
- HMGB1 (high mobility group box 1)
- LRRFIP1 (LRR binding FLII interacting protein 1)
- RPS27A (ribosomal protein S27a)
- HMGA1 (high mobility group AT-hook 1)
- RPL12 (ribosomal protein L12)
- ATXN1 (ataxin 1)
- PARP4 (poly(ADP-ribose) polymerase family member 4)
- TUBA1B (tubulin alpha 1b)
- NDRG1 (N-myc downstream regulated 1)
- AHNAK (AHNAK nucleoprotein)
- IER3 (immediate early response 3)
- NT5E (5'-nucleotidase ecto)
- VCL (vinculin)
- SMURF2 (SMAD specific E3 ubiquitin protein ligase 2)
- HSP90AB1 (heat shock protein 90 alpha family class B member 1)
- RPL32 (ribosomal protein L32)
- PRELID2 (PRELI domain containing 2)
- SEPTIN7 (septin 7)
- RPS8 (ribosomal protein S8)
- TOP2A (DNA topoisomerase II alpha)
- MT1X (metallothionein 1X)
- AGAP1 (ArfGAP with GTPase domain, ankyrin repeat and PH domain 1)
- YWHAB (tyrosine 3-monooxygenase/tryptophan 5-monooxygenase activation protein beta)
- RPL34 (ribosomal protein L34)
- RPL19 (ribosomal protein L19)
- RRBP1 (ribosome binding protein 1)
- PKM (pyruvate kinase M1/2)
- RNF168 (ring finger protein 168)
- CALM2 (calmodulin 2)
- EGR1 (early growth response 1)
- HSP90B1 (heat shock protein 90 beta family member 1)
- ANKLE2 (ankyrin repeat and LEM domain containing 2)
- YWHAE (tyrosine 3-monooxygenase/tryptophan 5-monooxygenase activation protein epsilon)
- DDX5 (DEAD-box helicase 5)
- EIF4G3 (eukaryotic translation initiation factor 4 gamma 3)
- ZBTB20 (zinc finger and BTB domain containing 20)
- ZMYND8 (zinc finger MYND-type containing 8)
- TAS2R14 (taste 2 receptor member 14)
- BICD1 (BICD cargo adaptor 1)
- WSB1 (WD repeat and SOCS box containing 1)
- RABGEF1 (RAB guanine nucleotide exchange factor 1)
- KLF6 (KLF transcription factor 6)
- RPL9 (ribosomal protein L9)
- SEC61G (SEC61 translocon subunit gamma)
- MYL12B (myosin light chain 12B)
- ENOSF1 (enolase superfamily member 1)
- MSANTD3 (Myb/SANT DNA binding domain containing 3)
- AKAP12 (A-kinase anchoring protein 12)
- SERPINB1 (serpin family B member 1)
- ASAP2 (ArfGAP with SH3 domain, ankyrin repeat and PH domain 2)
- ARHGAP5 (Rho GTPase activating protein 5)
- RBMS3 (RNA binding motif single stranded interacting protein 3)
